# CRCGN015_MCF10A_48H:K01

Organism: Homo sapiens
Source: Harmonizome dataset Carcinogenome Chemical Perturbation Carcinogenicity Signatures
Set type: small molecule perturbation
Association: gene-small molecule perturbation associations by differential expression of gene following small molecule perturbation
Measurement: gene expression by L1000 assay

2,4-dichlorophenol 99.3 um perturbation at 48 h in MCF10A (Carcinogenome)

Increased expression (198):
PACSIN3, BIRC3, METRN, IL7, NUDT2, XK, PRR15L, ZNF267, NTHL1, CGREF1, SLC5A1, ABCD3, ADAT1, DGKH, IL15, EPHX2, IREB2, PMM1, CD320, FPGT, P4HTM, MPST, PSPH, TSTD1, C4A,
HSPA4L, SLC30A1, L2HGDH, PSMC3, TIMM44, RAPGEFL1, ZMAT5, GSTT2B, ABCG2, CRIM1, CYBB, KCTD5, RIN2, TMEM106C, YIPF4, IL15RA, IGSF6, TNFSF14, EPHB6, KLRC1, SORBS1, FBXL15, UST, LCE2B, TTC38,
CLBA1, NPIPB6, SGMS1, ACO2, MAPKAPK5, EBI3, SCARA3, NUDT6, UEVLD, PECR, KRT9, CISH, RWDD3, TCF20, CATSPERH, GUCY2C, POLH, GTF2F2, RABGGTB, ATG14, CERS1, SYTL3, EMC2, PRMT7, EPHB4,
BCL2L1, INTS11, TFEC, ANKEF1, PSTPIP1, CDC42EP4, GRAMD1C, ALOX12B, IL9, BATF3, ACADSB, TEX11, CTDSPL, TNFRSF14, VTN, HIKESHI, SURF2, CASP1, IL36R, TAX1BP1, ADGRL1, RPL10L, ELOVL4, PEX6, NT5C,
NFATC3, OBP2B, GIPC2, AOAH, PLA2G7, GNG12, SDHAF3, RPAIN, MRM2, VSIG10, FAIM2, CCL1, CASP5, MAPK4, FGF21, BOLA1, SNAP25, ATG101, SULT1C4, AP1M2, ETV2, MAP4K3, IL7R, RNF19A, TMEM59L,
GABARAPL2, DMTN, BLVRB, PID1, GMPR2, GJB1, KCNK10, RTCB, KAT2B, CAMK1, CBY1, CDC37, ZNF227, PTPRZ1, CENPM, COX11, BANK1, ASMTL, SMIM40, ZNF426, SLC22A4, ERI2, CERS4, DBR1, LIAS,
ATG12, PDZD8, ANKRD40CL, MYO1A, TTYH1, EPB42, AZGP1, UTF1, VSX1, CHN1, ANTKMT, GPRC5C, SMPD3, CHAD, GAS2L1, STK38, MYL5, FCRLB, HDHD5, ELMO3, PNPO, RHOC, MSMB, PICK1, GP2,
FPR2, RLIG1, TLR1, MRPS34, CPOX, POF1B, ASCC2, PAOX, OPA3, LRP3, SCT, FSCN1, JAG2, HYAL4, ETHE1, STOML2, ECI1, PRR5, SLC25A17, BPGM, RETN, RXRA, TCL1B

Decreased expression (200):
GNAS, CALM2, LDHB, TUBA1C, TUBA1B, ITFG1, RPL38, ATP5F1E, RPN2, PABPC1, UBA52, RPLP2, TMA7, SLC25A3, ANXA3, RPL34, UBB, TUBA1A, ACTG1, NELFCD, YBX1, RPL9, RPL12, UBC, RPL27A,
RPS24, FAU, NACA, RPS5, RPL19, ATP5PO, RPS7, H3-3A, RPS15A, RPL22, SRP14, RPS27, RPL4, USP13, EEF2, RPL35, RPS4X, CD302, DCPS, RAB22A, BTK, RPS13, TPT1, RPL3, KRT7,
RPS17, RPS19, VIM, RPS3A, COX5A, RPL27, RPS15, NDUFS5, RPS10, RPL30, GPX7, PHF20L1, RPL11, POTEF, TBC1D1, ARHGEF6, FBXL2, RPL21, AKR1D1, ATP5F1A, RPS8, FCHSD2, CDH18, XPC, RPL36A,
TRMT112, RPLP1, RPLP0, ATP5MG, ST14, RPL32, BBS1, RALGAPB, RPL14, ZNF384, LDHA, RPL23A, RPL39, TIMM8B, NARS2, PARP4, NDUFC1, RPS23, PPP1R14B, RPS11, EEF1A1, COMMD1, RPS27A, RPL7A, H2AZ1,
RPL41, OR7A5, RPL6, LOC102724594, RPS18, PTMA, SOX11, TMSB10, EEF1B2, HMGB1, MMADHC, SEPTIN9, PPIA, RPS29, HMGN2, HLA-A, HMGN1, ZNF354A, ACSS3, CCNI, NDUFB11, TWF2, RPL37, GLB1, ZNF286A,
RPL13A, SCAF8, RBM4B, HINT1, LAMB1, NDUFB1, GNG5, SFTPD, SS18L1, COX7C, RPL18, BAZ2B, UGGT2, PIGT, NDUFA13, PABPC4, CLSTN2, MACROH2A1, RPL17-C18orf32, ODAM, EIF1, B2M, ATP5F1C, STRADA, CHCHD3,
RPS20, GTF3A, SYT2, TRAF3, NPIPB5, PRELID3A, ZDHHC24, PIGP, IL13RA2, HELZ, SLC20A1, VPS72, IGSF3, FLT3, GAPDH, RPS2, SIPA1, RAB1B, H3-3B, MTR, IFT52, SFTPB, CAP1, EGFL6, NOL4,
BABAM2, ATP5PF, SEC61A2, PHYH, MPV17L-BMERB1, TACC3, LAMC1, AGO4, REV3L, LIPG, CUX1, ANP32B, KIN, DZANK1, PORCN, DONSON, PDIA3, LRBA, PDE3B, RAB5IF, TENT5A, BRAF, CCNG1, HEY1, ADIPOR2
